Gene list: LJP006 A375 24H-dasatinib-0.12
Species: Homo sapiens
Database: Enrichr library LINCS L1000 Chem Pert
Set type: genes differentially expressed after treatment with a drug or compound
Resource: https://clue.io/

Up-regulated or higher (80):
BTG1, MVP, SLC6A8, CTSO, BEX4, TNC, PRDX2, HPGD, PLAAT4, PNRC1, RNF144A, TPP1, RBP1, LTBP3, BST2, GSTM3, MAGED1, GSTA4, SULF1, PLLP, TLE1, PRAF2, TPBG, ERBB3, PRUNE2,
TNFSF10, GPC4, UCP2, GSN, IGFBP5, MDK, CEMIP2, CRABP2, NRCAM, BTG2, TCIM, DDX17, GDE1, TRIM2, B3GNT1, SULT1A1, BCL6, GBP2, LGALS3, C14orf132, TPD52L1, DDR2, COL14A1, SELENBP1, CD9,
ITM2C, C1RL, MXI1, HLA-DMA, CHMP2A, RNASET2, MEIS1, ANKS1A, LGALS3BP, LAMA4, GPD1L, HLA-DPA1, OBSL1, DEPTOR, GULP1, TRIB2, SLIT2, SERPINF1, NR4A2, SCNN1A, CFI, FAXDC2, LY6E, MAOB, HTRA1,
PBXIP1, TM7SF2, MGP, ENDOD1, IGFBP3

Down-regulated or lower (58):
- NMU (neuromedin U)
- ADAMDEC1 (ADAM like decysin 1)
- TFRC (transferrin receptor)
- FSTL1 (follistatin like 1)
- PLEK2 (pleckstrin 2)
- CEP55 (centrosomal protein 55)
- DTL (denticleless E3 ubiquitin protein ligase adapter)
- CEP15 (centrosomal protein 15)
- PAWR (pro-apoptotic WT1 regulator)
- CXCL9 (C-X-C motif chemokine ligand 9)
- SOX9 (SRY-box transcription factor 9)
- SNAI2 (snail family transcriptional repressor 2)
- PCNA (proliferating cell nuclear antigen)
- KLF5 (KLF transcription factor 5)
- TMSB15A (thymosin beta 15A)
- GINS2 (GINS complex subunit 2)
- FGFR2 (fibroblast growth factor receptor 2)
- MARCKS (myristoylated alanine rich protein kinase C substrate)
- CCNF (cyclin F)
- PBK (PDZ binding kinase)
- FGFR3 (fibroblast growth factor receptor 3)
- RND3 (Rho family GTPase 3)
- CLDN1 (claudin 1)
- SERPINE1 (serpin family E member 1)
- MKI67 (marker of proliferation Ki-67)
- HSPH1 (heat shock protein family H (Hsp110) member 1)
- IGFBP7 (insulin like growth factor binding protein 7)
- GADD45B (growth arrest and DNA damage inducible beta)
- CENPU (centromere protein U)
- ARHGAP29 (Rho GTPase activating protein 29)
- CCN1 (cellular communication network factor 1)
- NPL (N-acetylneuraminate pyruvate lyase)
- HELLS (helicase, lymphoid specific)
- HMGB2 (high mobility group box 2)
- CD24 (CD24 molecule)
- SFN (stratifin)
- GINS1 (GINS complex subunit 1)
- ANOS1 (anosmin 1)
- CXCL13 (C-X-C motif chemokine ligand 13)
- SERPINB5 (serpin family B member 5)
- RRM2 (ribonucleotide reductase regulatory subunit M2)
- FEN1 (flap structure-specific endonuclease 1)
- MYBL1 (MYB proto-oncogene like 1)
- MUC5B (mucin 5B, oligomeric mucus/gel-forming)
- IL18 (interleukin 18)
- SRGN (serglycin)
- TYMS (thymidylate synthetase)
- NTS (neurotensin)
- CDC6 (cell division cycle 6)
- FABP5 (fatty acid binding protein 5)
- ANXA3 (annexin A3)
- TFF3 (trefoil factor 3)
- CHN1 (chimerin 1)
- PDGFA (platelet derived growth factor subunit A)
- POLE2 (DNA polymerase epsilon 2, accessory subunit)
- CKS2 (CDC28 protein kinase regulatory subunit 2)
- NRG1 (neuregulin 1)
- CCL19 (C-C motif chemokine ligand 19)
